Pdcs Agonist Cpg Tlr7 GSE79272 2
Homo sapiens, Enrichr library RNAseq Automatic GEO Signatures Human

Study: GSE79272
Set type: genes differentially expressed between conditions of a GEO RNA-seq study

Up-regulated or higher (250):
MACC1, USP14, TLK2, UBR4, UBAP2, EXOSC9, CFB, NFKB1, NT5C3A, DHX58, HERC5, TBK1, RNF115, SP140L, NRIP1, N4BP1, DDX60, SELENOT, ORAI1, CLIC4, SQSTM1, PHACTR2, HSP90AA1, HYCC1, LRRC3,
GRWD1, FSD1L, IFIH1, EIF5A, UBR5, TANK, TRAFD1, DYNLT1, HSH2D, SAMD9, BRIP1, B3GNT2, CLEC2D, CASP10, SLC35A4, DTX3L, MNAT1, IFIT5, PNPT1, OASL, RTCB, IFI27, TOR1B, NCOA7, PRMT1,
DNAJC13, MRPL27, C19orf12, EHD4, SEC24A, ATP6V0E1, PSMA6, ZNFX1, BZW1, ALG2, SUB1, BCL2A1, TNPO3, NRBP1, HELZ2, SMARCA1, TOX4, C21orf91, COX5A, C5orf22, NOC3L, UBE2A, WDFY1, ZCCHC2, GYS1,
SLFN12, RAB9A, BATF, FHL3, FUBP1, ANKRD1, NRAS, BTG3, XRCC5, GNS, NUB1, ORMDL2, BAZ1A, AHSA1, COPS4, ATP6V1H, PCNX3, ABCC4, PSMA2, DNAJA1, CFLAR, HIF1A, CDC73, ELOA, HARS1,
AMBRA1, RNF19B, IFIT3, JADE3, PSMD12, TSPAN33, SPPL2A, SEC61B, STX17, GMPR, SHFL, TRAPPC4, TRPC4AP, MIA, CCR7, STAU1, PARP12, DDX24, AKT2, BZW1P2, GTPBP1, USP15, ZNG1B, GDAP1, ZFYVE26,
ARHGEF3, CCSER2, PSMD1, CEP15, TENT4A, RP11-75L1.2, TRIM26, HERC6, ENDOD1, NAA25, ABTB2, ATP11C, BCL2L13, NUDCD1, IFI6, PPP2R2A, AHCYL1, EXOSC10, PDE7A, SERPINB1, CAST, HSPA8, XPO5, RIGI, ZDHHC16,
NUP153, CD274, FNBP1L, PRPF3, TMEM63B, TRAK2, HSPA1A, OAS3, XRN1, RBM19, RNF144B, TNPO1, HNF1B, ECPAS, SP100, MASTL, SPATS2L, CDO1, INTS9, SNX6, RAN, RASGRP3, NMI, TSLIG3A, ANKRD33B,
NAMPT, KPNB1, PSMA4, MED25, DBF4B, PNOC, MIER1, PSMD11, GNG5, IFIT1, DENND4A, SWAP70, NUP205, KIF3B, VCP, PHF11, BCL2L1, UBE2Z, IFIT2, CSDE1, RGL1, RANGAP1, MAML2, CINP, SLC38A5,
BLVRA, TP53BP2, TIPIN, PSMA5, TICAM1, SCLT1, GRSF1, GART, CLECL1, BLZF1, TNFSF10, FOXP1, LGALS9, TMCC3, SAT1, NCOA1, CFAP46, TIMELESS, IFI35, SRRT, CASP7, TTF2, TRIM21, STAT3, RAB8A,
GPD2, TRANK1, SNX11, ZNF532, KARS1, KIAA0040, ABCF1, TARS1, TDRD7, TUBG1, CXCL10, PLSCR1, IGFBP4, CD38, ZNF107, CERS6, MX2, HSP90AB1, CKB, REL, TNPO2, PML, DLD, TRAF1, GCH1

Down-regulated or lower (250):
ABHD15 ADA2 ADAM10 ADCY7 ADORA1 AKR7A2 ALDH2 AMPD2 ANGEL1 ANTXR2 AP1S2 APBB1IP APP ARHGAP32 ARHGAP4 ARHGAP9 ARHGDIB ARRB2 ASGR2 ATP2B4 ATPAF2 BICD2 BIN1 BRI3BP BTLA
C12orf75 C1orf162 CARHSP1 CAT CBFB CCDC107 CD300A CD302 CDH23 CERK CHAF1A CNTROB CREBL2 CRTAP CRYBG3 CSF2RA CST3 CTB-133G6.1 CTDSP1 CTDSP2 CUX1 CXCR3 CYTH4 DAB2 DAPK1
DAPK2 DCAF12 DGKZ DNAJC4 DNM2 EIF3L ERCC1 ERLIN2 ESYT2 EVI2B EXOSC5 FAM78A FBL FBRSL1 FBXO41 FCER1G FCGRT FHIP1A FLI1 FOXK1 FURIN FXYD5 GAS6 GGA2 GLIPR1
GNA15 GNG7 GPX1 GRK2 GRK6 HACD2 HADH HCST HEATR5B HEXB HIP1 HPCAL1 HPS3 HS6ST1 IFNAR2 IL16 IL6R IMPA2 INPP4A IQSEC2 ITGB2 JAML KCNK10 KCTD12 KIAA0930
KIAA2013 LAIR1 LAMTOR4 LAPTM5 LHFPL2 LPGAT1 LTA4H LTK MACROH2A1 MAN2B1 MAP2K3 MAP3K2 MAPKAPK3 MAPRE2 MARCHF1 MBNL2 MBP MDFIC MGAT1 MGST2 MKKS MMRN1 MS4A6A MSI2 MTCL2
MTURN MXD4 MYCBP N4BP2L1 NAGA NBEAL2 NCKIPSD NDRG1 NDRG3 NDST2 NUP210 ORAI3 OSBPL11 OTULINL P2RX1 P3H2 PACS2 PAGR1 PALD1 PARVG PCED1B PCMTD2 PDLIM2 PHF2 PINK1
PLCG2 PLCL2 PLXNB2 PNPLA2 PPM1F PPM1J PPP1R14B PRKCB PROC PTPN6 PTPRE PYCARD RAP1GAP2 RASSF5 RBL2 RCSD1 RELT RGL2 RGS19 RMND5A RNASE6 RNASEL RNF130 RNF166 RNF44
RPL26 RPL29 RPL34 RPL5 RPL6 RPRD1A RPS15A RPS3A RPS6KA1 RRM2B RUNX1 S100A4 S1PR4 SAMHD1 SARAF SBF1 SCARB1 SCN9A SERINC3 SERPINF1 SH3BGRL3 SH3BP4 SKAP2 SLC35H1 SLC66A2
SLC7A6 SLC8B1 SNRNP25 SNX18 SOCS7 SPIB SUN2 SUSD6 SVIP SYK SYPL1 TADA2B TBC1D14 TBC1D2B TBC1D5 TBC1D9 TGFBI TGFBR2 TIMP2 TMEM161A TMT1A TNFRSF21 TOP2B TPST2 TRAK1
TRERF1 TRIM8 TSHZ1 TTC13 TTC24 TTC3 TTYH2 TYROBP UCK2 UCP2 VAMP8 VCL VEGFB VPS26B VPS36 VSIR WDR37 WDR54 ZBTB44 ZCCHC24 ZDHHC8 ZFP36L2 ZNF318 ZNF652 ZNF791
